# BRD-K34533029_-666_HEPG2_6.0_h_10.0_um

Organism: Homo sapiens
Source: Harmonizome dataset LINCS L1000 CMAP Signatures of Differentially Expressed Genes for Small Molecules
Set type: small molecule perturbation
Association: gene-small molecule associations by differential expression of gene following small molecule perturbation
Measurement: gene expression by L1000 assay

Increased expression (42):
- 1060P11.3
- ALDOA (aldolase, fructose-bisphosphate A)
- ANXA5 (annexin A5)
- ASNS (asparagine synthetase (glutamine-hydrolyzing))
- BNIP3 (BCL2 interacting protein 3)
- BNIP3L (BCL2 interacting protein 3 like)
- BST2 (bone marrow stromal cell antigen 2)
- CCNG2 (cyclin G2)
- CD8A (CD8 subunit alpha)
- CMAHP (cytidine monophospho-N-acetylneuraminic acid hydroxylase, pseudogene)
- DDIT4 (DNA damage inducible transcript 4)
- EPHA3 (EPH receptor A3)
- FKBP11 (FKBP prolyl isomerase 11)
- FUCA1 (alpha-L-fucosidase 1)
- GBP2 (guanylate binding protein 2)
- GOLGA8A (golgin A8 family member A)
- HERPUD1 (homocysteine inducible ER protein with ubiquitin like domain 1)
- HILPDA (hypoxia inducible lipid droplet associated)
- HMOX1 (heme oxygenase 1)
- HPRT1 (hypoxanthine phosphoribosyltransferase 1)
- IFI27 (interferon alpha inducible protein 27)
- IFI6 (interferon alpha inducible protein 6)
- IGF1R (insulin like growth factor 1 receptor)
- ISG15 (ISG15 ubiquitin like modifier)
- KDM3A (lysine demethylase 3A)
- LEF1 (lymphoid enhancer binding factor 1)
- LUM (lumican)
- MAOB (monoamine oxidase B)
- MT1X (metallothionein 1X)
- MT2A (metallothionein 2A)
- MTUS1 (microtubule associated scaffold protein 1)
- NEFH (neurofilament heavy chain)
- PEG3 (paternally expressed 3)
- PTGDS (prostaglandin D2 synthase)
- PVALB (parvalbumin)
- SELL (selectin L)
- SERPINE1 (serpin family E member 1)
- SLC6A8 (solute carrier family 6 member 8)
- TFPI (tissue factor pathway inhibitor)
- VIM (vimentin)
- VWF (von Willebrand factor)
- ZNF586 (zinc finger protein 586)

Decreased expression (39):
SRSF1, SON, TCF21, COPA, ESRP1, MCL1, SRPRA, CITED2, MBNL2, YWHAZ, SFRP1, IQGAP1, ITGA6, SOX4, C6orf62, RBP1, STX1A, TNFRSF11B, SCARB2, DHX9, CLIC4, IL13RA1, RNF167, ENPP2, FABP5,
FHL1, SST, VAMP3, MEIS1, FZD5, EIF4G1, ACTR2, CD24, S100P, EZR, TGFBR2, SEPTIN2, PTPRZ1, AZGP1
